Organism: Homo sapiens
Source: Harmonizome dataset Tahoe Therapeutics Tahoe 100M Perturbation Atlas
Set type: drug perturbation
Association: gene-drug perturbation associations by differential expression of gene following drug perturbation
Measurement: gene expression by RNA-seq

Increased expression (100):
PTMA LAMB3 CD36 HSP90AA1 HSP90B1 HSPA5 HSPA8 IER3 ACTG1 AREG MYH9 FLOT1 CD55 HNRNPA2B1 EZR AHNAK TPT1 GPRC5A ANXA1 RPS3 HMGA2 LAMC2 DSPP SQSTM1 NPM1
HSP90AB1 ITGA2 AKAP12 APP FHIT KTN1 SNX9 CPOX RPL26 GPC5 RPS27A SYNE2 MDM2 KLF5 RPS12 RPS8 RPL37A NDRG1 GBE1 MACF1 EEF1A1 DDIT4 KLF6 RPL19 SRRM2
NAP1L1 DST SDC4 TRIO RPL7A PRKDC AXIN2 PGK1 CTSB SMYD3 RPS13 SPTBN1 EXOC4 RPL3 ARHGEF10 EMP1 PDE4B RPL31 P4HA1 HNRNPA1 SET RPL4 KLC1 ESYT2 RNF43
DYNC1H1 RPL34 HPGD SPTAN1 H1-4 GNAT3 APLP2 HNRNPH1 KITLG HNRNPU DOCK1 CTTN EREG RPL14 LMO7 LDHA LARGE1 RPL5 RPS6 HSPA9 CALR RPL35 KDM3A CALM2 NAMPT

Decreased expression (100):
PHLDA1 NCEH1 RCOR1 EGR1 STRN3 EGFR RAB10 ITPKC TSC22D2 VCL LAMA4 SERPINB1 WAC HDAC2 GAPDH ARIH1 MGAT5 SCFD1 SREK1 PUM2 SGPP2 PHF14 TNS3 IARS1 SLC7A11
HMGA1 RNF145 PDLIM5 SMCHD1 NTSR1 ATXN1 YAP1 RBM25 UBE2R2 FNDC3A FTH1 CNOT1 FAT1 NEK7 ECT2 KCMF1 WDR43 ARL5B BIRC6 MED14 PSMD14 SCD YLPM1 RFX7 POTEF
MED13L EVA1C PPP1R9A PTBP2 RAB7A COG5 BRWD1 CARD16 SFPQ KDM6A UBE2H LOC102724023 PTEN TBL1XR1 SH3RF2 NF1 FAR1 RPS6KA3 NUP58 PRAG1 SEC31A ADNP IQCJ-SCHIP1 SEC24D PSMD1
REV3L CNOT2 INO80 UBR3 MNAT1 ZNF207 NFAT5 ATP5F1B SPRED2 HMGCS1 UBAP2 SFSWAP USP6NL ETNK1 DHX15 LRPPRC PCNX1 MAP2K4 MEMO1 CDC73 ABR SETX DNAJC1 SRP54 GARS1

Set: Larotrectinib sulfate_SW48
Larotrectinib sulfate perturbation in SW48 cell line (Tahoe Therapeutics)
